Asymmetrical-Dimethylarginine
Homo sapiens, Enrichr library LINCS L1000 Chem Pert Consensus Sigs

Set type: genes differentially expressed after treatment with a drug or compound
Resource: https://maayanlab.cloud/sigcom-lincs/#/Download

Up-regulated or higher (244):
DDX3Y, CD300A, CDC7, SUB1, KCNE4, FAP, FLRT2, C1QB, DBN1, PPP2R3A, CCL21, GLRB, OLFML3, DAXX, NETO2, ELK3, ASPH, RAMP1, IRX5, DPYSL2, ADRB2, RPS4Y1, GLDC, GAS1, GRB14,
SCGB1D2, LSP1, GABRE, LY6E, PEG10, PRKCB, PRKCQ, GPAA1, ZFPM2, MFAP5, BOP1, TSPYL5, CA11, AMIGO2, NFATC4, TYROBP, ADRA2A, XAF1, WT1, PCLAF, TACC3, CNPY3, ALOX5, SQLE, PCP4,
TIMM13, MS4A6A, CX3CR1, ESYT1, NPY1R, TUBG1, PLXNC1, HGF, TBC1D4, STUB1, TBC1D8, TPM2, STMN2, ADGRL2, SCGB2A2, EFR3A, LAP3, APOH, PTPRM, EMP3, FLRT3, SVIL, ANK2, FJX1, CHIC2,
APOC1, GPNMB, MB, TGFB1, RTN1, LSM5, SYT1, NBEA, CYTL1, LRIG1, CD44, GPC3, CD163, MCUB, CBX6, KLHDC3, CD1C, ANPEP, RHOBTB1, SETBP1, PVALB, C1QA, NINJ2, AIF1, PDLIM3,
IFIT1, CALR, DEFB1, KRT7, PLK1, CHGB, NPY, HOXB6, IL1RAP, MRPS16, LMO3, DES, BEX1, NOSIP, MRPL13, F13A1, FST, LRRFIP1, WASF1, CD36, MRPS28, HSPB8, PLCXD1, SERPINH1, NEFH,
SPP1, LAT2, CPVL, BAD, SYNM, NRIP3, MEIS2, SPOCK1, RTN2, RGS19, CRYAB, SGCE, VCAN, PROM1, CPM, HLA-DMB, PDZRN3, VSIG4, C7, LMO2, ARHGAP29, MYBPC1, TNNT1, CCNB2, TECR,
NUDT9, TMEM70, UCP2, ITGA4, WWTR1, RBP1, IFI44L, CPB1, ACSL1, LDOC1, LACTB2, NOVA1, TXNDC9, PLOD2, PUF60, ASPN, KCNS3, RNF139, GTF3A, GZMK, NNMT, HSF1, NPTX1, SAMSN1, PLAAT3,
SFRP1, NAV3, PMM2, ACSL4, APOD, KLK5, GAMT, CD53, VTCN1, BTK, RTN3, CSF1R, LY86, PTPN13, LAMP5, TCL1A, PAK1, ZBTB18, PTGER3, SEZ6L2, PEG3, TNC, WDFY3, TRPS1, GSTM3,
REEP1, LGR4, SLIT2, BSG, RGS4, NFKB2, PRKAR2B, ARRB2, ELOVL2, TFPI2, NCAM1, LST1, NT5E, GNG11, SLC29A1, TBC1D9, IARS2, TMPRSS3, STK32B, SLC43A3, CYC1, CILP, BLNK, CCL19, GNAI1,
PTP4A3, THBS4, KCNK3, SLC38A1, TLN1, HOXB2, PPP1CB, GNA15, EIF5B, HMOX1, ATAD2, PDLIM4, HSD17B2, CCR2, SSBP2, TIMM9, PROCR, SNAP25, EXOSC4

Down-regulated or lower (249):
CLDN8, PHLDA1, FBXL12, IPO7, BRINP3, HIRA, HMGCS2, SERPINB3, GATAD1, NR4A3, PIP5K1B, CEP55, CLCN3, ZKSCAN1, ZFAND5, NAPG, ASCL1, SIRT3, DPH2, LY75, FOSB, JCHAIN, TFF1, COL9A2, CXCL3,
AHCYL2, CFLAR, CA8, LCN2, GSTT1, RBM34, IFITM1, INHBA, IFI27, GPM6B, TNFSF10, GLUL, RGCC, ID3, SLC22A5, CAST, ID1, RAB11FIP1, EZR, ARL4A, KRT17, SORD, INPP5F, MMP12, COG5,
FZD3, TP53I3, SERINC5, CEMIP, AOC1, NOTCH1, MID1, TSPAN8, METRN, SPINK4, HLA-B, ZNF721, SORBS2, PRKD3, EGR2, G0S2, MSMB, OLFM4, PALLD, PLPBP, SEC14L1, ADM, CSTA, SOD2, ZNF430,
TCF7, TKTL1, DUOX2, ATF3, ENO2, HSPA8, CXCL2, ZNF426, CDH17, CXCL1, PTGS2, WIF1, CASP10, HSP90AA1, CXCL5, PI3, S100A10, MUC5B, MARCKSL1, FCGBP, GPRC5A, ERBB3, PRDX1, PDK4, COL6A3,
BTG3, SCNN1A, CHST15, BSDC1, EPCAM, PIR, TMEM176A, CDC42SE1, ITGB4, CHMP2B, BDH2, TFDP2, LAMP3, MAP7, ERAP2, PLA2G2A, CXCL8, MT1M, KLHL24, KRT6A, CAPNS1, S100P, CLCA4, SLC7A11, MLPH,
CD177, KIF3B, NPIPB3, FUCA1, ABLIM1, NEDD9, ENC1, MECOM, FERMT1, CERS2, TENT5C, KYNU, ALDH5A1, COCH, AGR2, SLC6A14, TUBB2B, CLCA1, TMPRSS2, VAMP8, ZNF395, AIM2, SLC16A1, DNAJB2, HSD17B4,
SPINT2, EDNRB, ADPRM, IDH1, DYNC1I1, EPHB2, GIPC2, CDH1, TMEM50B, STX12, ID4, CTSK, SELE, AHCYL1, SLC2A1, SERPINB4, TJP2, COG7, WFDC1, SEL1L3, MXRA5, SNAI2, SCGB1A1, GSDMB, SERPINB5,
PCK1, MUC2, ASS1, SERPINA1, IGFBP5, KIF14, CHST11, F3, LTA4H, SET, OLFML2A, HSPA5, BIRC3, MCL1, ELL2, TBX2, NEBL, LRP4, ADD3, CCND1, MME, LIPG, SELENBP1, USP7, BCL2A1,
ACTA2, COL9A3, BHLHE41, PLEK2, REG3A, GNA13, DAZAP2, IDE, RELB, EHF, BAMBI, SAT1, CSTB, FAM107A, SULT1E1, GPR137B, WFDC2, KLF4, NAMPT, CYP1A1, KLF9, PTCH1, OGA, AKR1B10, CEBPB,
S100A2, RBM48, SSX1, ALDH3A1, ATP8B1, RHOBTB3, NOX1, SCN3A, SLC39A8, ADIRF, DMBT1, TUBB2A, LAMC2, CD40, RHOB, CTNNB1, CD9, GJA1, TMEM176B, LPXN, ARPP19, TDP2, KRT5, FIS1
